Organism: Homo sapiens
Source: Enrichr library Sciplex Drug Perturbation Signatures 2025
Set type: genes differentially expressed after treatment with a drug or compound
Resource: https://jaspar.elixir.no/

Up-regulated or higher (500):
AAK1 AARS1 ABL1 ACSM3 ACTN4 ADAMTS14 AFF1 AFF4 AGAP1 AGPAT5 AHI1 AIG1 AKR1A1 AKR1C1 ANK3 ANKRD10 ANKRD28 ANKS1A ANO10 ANO6 ANTXR2 ANXA1 AP1S2 AP2B1 ARHGAP15
ARHGAP6 ARID1B ARID3A ARIH1 ARL13B ATAD3B ATF5 ATG13 ATP2A3 ATP5F1B ATP6V0A1 ATP6V1E1 ATP9B ATXN2 ATXN3 BACH2 BANP BCAT1 BCLAF1 BCR BIRC6 BLMH BMP2K BRIP1 CALN1
CAMTA1 CAP1 CASTOR2 CBFA2T2 CCL5 CCND3 CD63 CDC42SE2 CDK17 CDK5RAP2 CDK8 CDKAL1 CDS2 CEBPG CELF1 CEP128 CEP350 CFAP161 CHCHD2 CHPT1 CHST11 CIRSR CLCN3 CLIC1 CLIP1
CLIP2 CLTC CLYBL COG5 COG7 COLGALT2 COP1 COPA CPPED1 CRADD CREB3L2 CSTPP1 CTNND1 CTTN CUX1 CYFIP1 CYP20A1 CYRIB DARS1 DCAF6 DCLRE1C DDX56 DENND1A DENND4C DENND5A
DGKI DHX15 DIAPH3 DMGDH DMXL1 DNAH14 DNAJA3 DNAJB6 DNAJC6 DOCK8 DPY30 DYRK1A ECE1 EDRF1 ELF4 ELOF1 EML4 ENSA EP400 EPAS1 EPB41 EPN1 EPRS1 ERC2 ERGIC3
ETV6 EXOC6B FAM135A FAM222B FARS2 FBXL17 FBXL20 FBXO42 FBXW4 FER FGF13 FGGY FLOT1 FNDC3A FNDC3B FRS2 FYCO1 GAB2 GALNT5 GAPVD1 GARRE1 GCFC2 GCN1 GEN1 GFPT1
GMDS GNAI3 GOLGA4 GPC5 GRB10 GRHPR GTF3C5 GYS1 H4C8 HBE1 HBP1 HDAC8 HM13 HMBOX1 HSPA4 IARS1 ICA1 IGF2R IGSF1 IL16 IMMP2L INTS2 INTS4 INTS6 INTS7
IP6K1 IPPK ITGA5 ITPKA JMY KATNBL1 KCNK1 KCNMB3 KDM6A KHSRP KIF13A KIF13B KIF5B KLHDC3 KLHL20 KLHL27 KMT2E KPNA6 LCP2 LDHD LGALS8 LIN28B LNPK LPAR5 LRBA
LRRC41 LRRC61 LRRFIP2 LRSAM1 LTBP1 MACROH2A1 MADD MAGI3 MAML1 MAML2 MAP2K5 MAP3K5 MAPK6 MARK2 MAX MBNL2 MBOAT7 MBTD1 MCCC1 MDM4 MED15 MED23 MFSD11 MIA3 MICU1
MIGA1 MTDH MTERF1 MTHFD1L MYDGF MYEOV MYO18B MYO9A MYO9B N4BP2L2 NABP1 NACC1 NAMPT NCKAP1 NCOA1 NCOA3 NCOA6 NCOR1 NEBL NECTIN2 NEDD4L NFAT5 NFKB1 NFX1 NIBAN1
NIPAL3 NKTR NMNAT1 NOSTRIN NR6A1 NUP35 NUP62 ORAI2 P2RX1 P4HB PAAF1 PAN3 PAPSS1 PARD3B PARP14 PARP4 PCMT1 PDS5A PEAK1 PGRMC2 PHACTR2 PHB2 PHF21A PI4KB PIAS2
PIP4K2A PLCL1 PLEC PML POFUT1 POLR3A PPM1E PPP1R12B PPP1R8 PPP2CB PRELID2 PRKACB PRKAR1B PRKCA PRKCB PRPF40B PRR16 PRR3 PTBP3 PTH2R PTK2 PTPN18 PTPRB PTRH2 PUM1
R3HDM2 RAB10 RAB14 RAB22A RAB3GAP2 RABGAP1L RALA RAP1B RBBP5 RBFOX2 RBM33 RBMX REL RETREG3 REV3L RFX3 RHD RHOH RHOQ RICTOR RLF RMDN3 RNASE1 RNF115 RNF130
RNF149 RNF157 RNF41 RPL15 RPS6KC1 RSRP1 RTN4 RUNX1 SATB2 SBNO1 SCAF8 SEC62 SEL1L3 SELENOI SEMA3A SERINC5 SESN2 SETD1A SFTPA2 SIRAL2 SIRT2 SKAP2 SLC13A3 SLC20A1 SLC25A37
SLC35F5 SLC38A1 SLC3A2 SLC43A3 SLC7A11 SLC7A5 SLCO2B1 SLMAP SMARCA4 SMCHD1 SMURF1 SMURF2 SND1 SNX29 SNX8 SNX9 SOD2 SPAG9 SPATS2 SPIDR SPIRE1 SPRED2 SPTAN1 SPTLC2 SQSTM1
SRBD1 SREK1 SRMS SRPK2 SRSF10 SRSF4 SSH2 SSR2 SSR3 ST3GAL2 ST6GAL1 ST8SIA4 STAT3 STAT5A STAU2 STIL STIM2 STK40 STX18 STXBP5 STYXL1 SUCLG2 SUCO SUPT16H SUPT3H
SWI5 SYNGAP1 SYNJ2 SYNRG TAB2 TAC4 TACC1 TANGO6 TAPBP TATDN3 TBC1D5 TBCE TCF3 TENM1 TERF2IP TESK2 THRB TIAM2 TM9SF4 TMEM135 TMEM165 TNFAIP8 TNRC6B TOP1 TOR1AIP2
TPGS2 TRA2A TRA2B TRAPPC10 TRIB3 TRIM44 TRIM56 TRPM7 TRPS1 TSC22D4 TSPAN13 TTC3 TTLL11 TUBD1 TUT4 TXNDC11 TXNDC12 TYW1B UBE2D2 UBE2D3 UBE3C UBR2 UBXN4 UBXN7 UGGT2
UNC13D UPF3B UQCRH USP12 USP32 USP6NL USP7 USP8 UTRN UVRAG VCL VEGFA VEPH1 VIM VPS13A VPS13C VPS41 VPS53 VTI1A WAC WARS1 WASHC5 WDR70 WDR82 WNK1
XIAP XPO7 XPR1 XRN1 YARS1 YTHDF1 ZC3HAV1 ZDHHC14 ZER1 ZFAND3 ZFAND6 ZMYM4 ZMYND8 ZNF106 ZNF169 ZNF195 ZNF251 ZNF277 ZNF346 ZNF638 ZNF721 ZNF804B ZNF846 ZNFX1 ZZZ3

Down-regulated or lower (497):
UBR5, ZBTB11, RPS2, KDM2A, LDLR, TUBA1C, NUP58, TFCP2, PRKDC, PNISR, HPCAL1, MRPL13, PFKFB3, ACTR2, MIDN, FAM13A, UPF3A, RPS5, SUMF1, HIBADH, FAF1, GPHN, PPP1R12A, TRIM37, NOL4L,
ZRANB3, NAA15, USP48, ACACA, HNRNPA2B1, LRPPRC, DNAJC11, BRD4, KYAT3, POLR1B, CEP44, CSPP1, ITFG2, MUSK, DCAF10, TNPO1, CDCA2, NUP214, PKM, CDC45, JMJD1C, GPBP1, LIN54, INIP, DHRS3,
ASAP1, ODR4, BZW2, COTL1, CTDSPL2, P4HA1, CD2AP, CENPP, PPP2R5C, FUT8, GLO1, LMBR1, PDE8A, ACBD6, RC3H2, KIDINS220, SRP72, TPT1, ZFC3H1, GART, UGGT1, ZNF121, UBR1, ABO, PABPC1,
H2AC6, NCAPD2, DIAPH1, CCT8, RPS7, PPP2R2A, XRCC5, UBE2K, ATG10, BCAS3, GAN, LYN, MYCBP2, MSMO1, SLC25A21, PLCD1, LARP1, TNPO2, ACTR3, AMOTL1, KNL1, SAMSN1, MAP2K1, CEP152, CDC123,
USP24, CPEB1, NIPBL, BDP1, BLVRB, RCOR1, SCAF11, CPSF6, FRRS1, SCN9A, CERT1, SREBF2, RPS8, NLK, ARHGAP12, PRPF40A, PGK1, VKORC1L1, RPS4X, RERE, FDPS, AHNAK, AGFG1, PRKRIP1, SRPK1,
RPS15, POGZ, KRT8, LIMS1, GAPDH, ABCC4, TFRC, RPL32, RPLP1, TMEM131L, ARB2A, IPO9, FKBP5, ARF1, GBE1, BCAP31, HERC1, EZH2, ASCC3, RNASE3, FNBP1, TRIM14, VPS13D, KIAA1958, SCARB1,
ITPR1, PHC3, UIMC1, PRKCSH, KIF2A, CCDC57, PCLAF, HBG2, AFG2A, ELOVL6, ZFPM2, TPST2, PPP3CA, ATP5MK, SETX, PDXK, FOXK1, CD46, MKI67, TTF2, AP3B1, RELN, NEK1, CCNY, MAST2,
GSE1, PPP6R2, HSP90B1, NAP1L4, MORC3, SEPTIN9, SLC25A16, SSBP3, RPL35, AHCTF1, SOAT1, RPL30, HSP90AB1, GSTP1, TOP2A, RAB40C, ABCF1, DIDO1, CARM1, CENPF, SMC1A, TJP1, POLA1, CLTCL1, KMT2A,
JARID2, UBA52, LETMD1, RTN3, PDIA3, BHLHE40, CDK6, NCALD, TRIM4, MOB1B, TPR, TRIP12, KLHDC10, NGLY1, CALR, ARL15, PPIG, DNAJC7, MBNL1, AGAP3, FHIT, SYNCRIP, SORBS1, RBBP6, GTF2F2,
NUFIP2, TEAD1, RRM1, VPS13B, VPS54, GNAS, ANKRD12, SIL1, EYA3, MRPS18B, MAP4K3, SETD2, NPLOC4, SLC6A6, DYNC1H1, NSD1, SLC2A3, NUDC, AGPAT3, PDCD11, SCLT1, CDC27, SINHCAF, MCM4, RNF121,
BLTP2, HMGCL, SORCS1, ICE2, MON2, PMEPA1, GATAD2B, SLC6A8, CCDC88A, MED13, BRI3BP, RFX2, BSG, NFIA, CBX5, H3-3B, CSNK1A1, MECR, BRAF, CHD7, GULP1, PTCD3, FBXO34, MAGT1, SET,
GALNT1, FDFT1, SLF2, NASP, YEATS2, TNIK, LRP8, RPLP2, KLHL8, PPIB, TEX2, SMC4, PDIA6, SIPA1L3, DNMT3B, UBB, YIPF4, TAOK3, CMTM4, CNOT1, ARHGAP11A, YY1AP1, ZKSCAN1, H2BC8, EIF4G1,
HNRNPC, NUDT5, TXNIP, MEF2C, ZFR, ZNF124, AKAP11, NDE1, PTBP2, TBCD, IMMP1L, ESRRB, HNRNPD, AKAP9, PPP1R9B, UBE3A, ATP1A4, CEP85L, KIF20B, NDC1, CENPE, USP34, PCSK6, TGFB1, ABL2,
SRRM1, BRCA1, G3BP1, YES1, MIPOL1, MTCL2, FGD6, PCDH9, PRR14L, IKZF1, ZC3HC1, CTBP2, MRTO4, AK1, ISYNA1, ZSWIM6, SPRED1, SGMS1, BUD23, RPL7A, SELENOF, PRRC2C, EEF2, DLG5, DDHD1,
FAM178B, KIF21A, PTDSS1, LNX1, MMS22L, COXFA4, TNKS, DHFR, KRT18, CXXC5, JAK1, DPP8, SEH1L, RNF138, PTMA, RORA, R3HDM1, SON, EIF2S3, OGT, EPS15, ZNF654, TUSC3, DDX50, SLC11A2,
LMNB1, NR2F2, LOC112694756, SMYD3, B3GALNT2, RSF1, ACSS2, SLC35E1, MDH2, SNRNP40, INSIG1, HBG1, TPX2, RFC2, DENND4A, RHBDD2, RABEPK, ACO2, MYO3B, GAK, DIS3L2, ZC3H4, POLE2, VPS72, EZR,
TGFBR3, POM121, ATXN7L1, TLN1, RBL1, HSPD1, CAND1, TTC27, HMGCS1, PICALM, RPS24, IGF1R, DYNC2I1, ATAD2, ARHGAP18, PKIB, CHD4, UBN1, ABHD2, NUS1, CMSS1, NSUN2, CRKL, LRIF1, WSB1,
PPM1H, TMEM131, ASPH, SPC25, PIEZO1, MAST4, ZNF292, U2SURP, ATAD2B, SSBP2, KDM5A, H1-10, DGCR2, NSRP1, XPO4, TOP3A, RHAG, GNAQ, CERS6, MAP3K4, ESRRA, DCP2, NFATC3, TIMP1, GPSM2,
PLEKHA5, HSP90AA1, BICRAL, FXR1, GNPDA1, ARHGAP11B, SCFD2, PARD3, ATP5F1C, SLC25A25, PPM1G, ABCC1, ELP2, NFYC, CASS4, EXOSC7, ESYT2, NRDC, NUP54, COPE, RPL26, PIAS1, HP1BP3, WWOX, RAD51B,
RPL12, TUBB, CCT4, TASOR2, EIF5B, LRRC8B, MSI2, KANSL1, TMEM123, MIB1, H2BC11, SCD, POLK, PROC, NLRP1, MVD, TENT2, UCHL5, ENOSF1, RPSA, DNAJC1, ENO1

Gene set: K562 LAPATINIB 10UM 24H
